# Genes Down-Regulated In Expression In Cerebrum Of 22 Wk R6/1 HD Mice GSE3621

Organism: Homo sapiens
Source: Enrichr library HDSigDB Human 2021
Set type: gene signatures collected for Huntington's disease research
Resource: https://www.hdinhd.org/

Genes (547):
ZNF91, MEI1, RSKR, SSTR4, HS3ST2, HSPA1B, DNAJB5, WNT4, DLG4, CACNB1, CHST1, TRIM59, NR2E1, ARC, CBLN2, CA2, CRH, NR4A1, ZFPM1, BDNF, CACNB3, DUSP7, TMEM132C, NOS1AP, KCNG1,
CACNG3, EGR3, DCLK3, RHBDL3, HAPLN1, CPLX3, DSP, CENPW, RIN1, NEU2, LRRTM1, ZNF729, PTPN5, RAPGEF5, COL5A1, FOXP2, SYNE1, SLC6A3, ETNPPL, C1QL2, TACR3, NRN1, PPP1R1A, NETO1, SEMA3C,
GNG7, MMP17, AMN, SDF2L1, TNNT1, TMEM44, ELFN1, STK32C, KLHL40, ELAPOR1, BUB1B-PAK6, MYRIP, DPF1, DNAJC21, BAZ1A, FAM81A, FHDC1, PCSK2, SPA17, STIM2, NECAB2, CARTPT, GRIA3, GPR83, PMCH,
GCNT2, AKAP5, KALRN, RIPOR2, FJX1, SEC14L1, RASGRP2, TMEM158, OVGP1, RAB40AL, ADORA2A, KLC1, YPEL2, FAM163B, INKA2, ACTR1B, CA12, ATP2B2, TBC1D30, KCNJ9, RSPO2, NELL1, PCDH8, WNT9A, CAMK2N1,
DUSP14, SOCS2, ZNF493, CYP46A1, CHRM1, DUSP6, BMPER, RSPO1, PDE1B, PDE10A, PLEKHG4, ACTN1, STAC2, OTOF, LYNX1-SLURP2, PRADC1, ARPP21, HRK, MYL4, B3GALT2, ATP2B1, RGS11, IQGAP2, CFAP300, KIAA1217,
CCKBR, ANKRD63, SLC1A2, PRSS23, EFHD2, ARHGEF17, NAB2, SSTR2, KCNV1, MAL, RET, CYP11A1, NTSR2, SLC17A7, MYO1B, PCP4, CCN2, TH, NGEF, PLK5, PDE2A, FBXW7, PDYN, DMKN, SLC10A4,
TTC14, WWC1, IDO1, ABI3BP, CAMK2A, IER5, PMEPA1, SHOX2, ADAMTS3, KCNH3, ELMO1, ZNF365, MAPK4, PDP1, SRF, PRKCD, RASGEF1B, RASL10A, ARHGAP25, ZNF99, EPOP, POU3F1, LZTS3, ZNF107, PAK6,
SST, ZNF804A, CPLX2, TAFA1, SLC24A2, ADCY9, ZDHHC22, SUSD2, NRGN, ARG2, CCN4, SOX11, CPNE7, COX6A2, ZNF600, CD34, TAC3, NEURL1B, NPY1R, MATN2, HOMER2, INF2, RPH3A, PDZD2, LRRTM4,
SLC26A8, NR4A3, DOC2A, RARB, ECEL1, LHX2, SERTAD1, IGFBP5, CTH, GRM3, NCS1, TAMALIN, INSL5, STX1A, LEMD1, COL6A1, JCAD, AGT, RASSF3, JUNB, CPNE5, OPRK1, IGFBP4, HERC6, RASGEF1A,
RGS14, DYNLL1, PITPNC1, RTN4R, PEX5L, PRKG2, GSG1L, VXN, TAC1, KCNJ10, SH3RF2, SERPINA9, SERPINB8, ADGRB2, CACNA1H, PPP1R1B, PSD, INPP4A, RGS9, CX3CL1, NET1, LIN7B, TRIB1, IER5L, COL25A1,
BCL11B, CACNA2D3, NPAS4, PSTPIP2, SPAG5, DLGAP3, PKP2, ACVR1C, DOC2B, KCNS2, KCNK13, TMEM132D, ATP1A2, CPNE9, EGR1, HLF, CRHBP, PTGES3L, RXRG, PITPNM3, HTR1A, LHX6, DDN, TTYH1, HS3ST4,
ARF3, FOXP1, GFRA2, SDK2, DGKZ, GUCY1A1, HPCA, ARHGAP33, VSTM2B, SYNDIG1L, LDB2, LRATD1, KLF10, SYNPO2, FRZB, GAREM1, KCNC2, LINGO1, IL1RAP, BAALC, CRACDL, CHN1, SORCS3, PTH2R, CATSPERZ,
NPNT, SERPINB1, RGS20, OXTR, NPAS2, LRRC75A, TMC7, SIPA1L1, ADGRB1, RGS16, TTC9B, RASD1, AVP, SLC6A11, LPL, TESC, STXBP6, SLC35D3, PIP5KL1, CUX2, ANO3, AK5, HSPA1A, FAM163A, DKK3,
RTN4RL2, SEPTIN5, ARPP19, ITPKA, PCP4L1, SMOC2, TNNT2, RGS12, FST, RASD2, MYH7, SEMA4A, PAMR1, BAIAP2, R3HDM1, RGS4, PMCHL1, FAM131A, BBLN, WFS1, CCNI, VIP, FOSB, ADCY5, AKR1C3,
RAB40A, PTK2B, PITPNM2, NELL2, LYNX1, NR4A2, SPRED1, CCL25, PTHLH, SYNPO, NPAS1, NOXRED1, HRH3, TCF7L2, RGS2, KCTD1, ZNF880, CPNE4, QRFPR, FAM43A, DRD2, RYR1, FAM20C, GP1BB, ADARB2,
NRSN1, TXLNG, HOMER1, NEXN, BHLHE40, RGS7BP, SPATA2L, ALDOC, NECAB3, DUSP1, FAT3, GALNTL6, RHOBTB2, EGR2, SLC30A3, SSBP4, NLK, NPY2R, TNNC1, ERC2, MYO3B, TRIM9, LGI2, AKR1C2, LIX1,
PRKCB, PLXND1, RORB, PER1, IL33, SLC24A4, CHRDL1, GLUL, NPY, SLC18A2, AVPI1, KCNMA1, SYT17, DMP1, TAFA2, CDKN1A, CTXN1, LMO4, TMEM191C, MAST3, PLEKHG1, DRD1, PHACTR1, TYRO3, CBR3,
SHISA7, NPTX2, HTR4, KCNQ5, PLCB1, STK26, DAPK1, JPH4, DAAM1, STARD8, AKR1C4, LRTM2, TMEM191B, TIAM2, EXTL1, ACTN2, CAMKK2, AJAP1, TRPC6, NWD2, OCIAD2, PRICKLE1, BNIP5, KCTD16, KIF17,
CA11, DLX6-AS1, PMCHL2, VWA1, ADRA1B, ITIH3, SLC8A2, RAB40B, CHRM3, LAMP5, RASGRP1, ANKRD33B, DIO2, SPINK8, SCN4B, RASL11B, SDR39U1, GFOD1, KCNH5, GAD1, TMEM40, AKR1C1, PDE7B, ZG16, LYPD6,
KHDRBS3, RAMP3, PTGS2, B3GNT2, OSBPL3, SYT6, GLT8D2, CYP51A1, CIT, LYPD1, SEMA7A, ENC1, CBLN4, P4HA1, PLK2, IGHM, FGFR3, SYT7, TNFRSF25, PDZPH1P, RNF39, ZNF208, KCNIP2, WIPF3, CAMK1G,
LDHD, CHST11, DLK2, FEZF2, GALNT9, ZMYND8, SH2D5, RIMBP2, KCNB1, GRM2, PRMT8, KCNN1, GPR6, DCLK1, VSTM2L, MYT1L, GPR88, RILPL1, LIMD2, CCK, DAGLA, NEUROD6, NPTXR, MYH6, RASGRF2,
MGLL, MYO5B, RGCC, ZMAT4, CAMKV, DPY19L1, FOSL2, EGR4, SMPD3, ADRB1, TMEM121B, NIN, OXT, OLFM1, PENK, FGF11, VIPR1, DDIT4L, FAIM2, IGF1, KCNAB3, RERG

Study: GSE3621
